CPC006 PC3 24H-cay10594-20.0
Homo sapiens, Enrichr library LINCS L1000 Chem Pert

Set type: genes differentially expressed after treatment with a drug or compound
Resource: https://clue.io/

Up-regulated or higher (17):
- ABCC3 (ATP binding cassette subfamily C member 3)
- ARID4B (AT-rich interaction domain 4B)
- BICD2 (BICD cargo adaptor 2)
- CACYBP (calcyclin binding protein)
- CAD (carbamoyl-phosphate synthetase 2, aspartate transcarbamylase, and dihydroorotase)
- CBFA2T2 (CBFA2/RUNX1 partner transcriptional co-repressor 2)
- CCDC91 (coiled-coil domain containing 91)
- CHRDL1 (chordin like 1)
- CLPX (caseinolytic mitochondrial matrix peptidase chaperone subunit X)
- CNOT8 (CCR4-NOT transcription complex subunit 8)
- CR2 (complement C3d receptor 2)
- CRY2 (cryptochrome circadian regulator 2)
- GMNN (geminin DNA replication inhibitor)
- IFI44L (interferon induced protein 44 like)
- NOTCH1 (notch receptor 1)
- PKP3 (plakophilin 3)
- RRAGA (Ras related GTP binding A)

Down-regulated or lower (13):
- INPP1 (inositol polyphosphate-1-phosphatase)
- GAPDH (glyceraldehyde-3-phosphate dehydrogenase)
- PMPCA (peptidase, mitochondrial processing subunit alpha)
- PNLIPRP2 (pancreatic lipase related protein 2 (gene/pseudogene))
- ATP5MJ (ATP synthase membrane subunit j)
- SERPINA6 (serpin family A member 6)
- ITGB3 (integrin subunit beta 3)
- ST3GAL6 (ST3 beta-galactoside alpha-2,3-sialyltransferase 6)
- SCRN1 (secernin 1)
- HSPH1 (heat shock protein family H (Hsp110) member 1)
- KCNS3 (potassium voltage-gated channel modifier subfamily S member 3)
- NR2F6 (nuclear receptor subfamily 2 group F member 6)
- ALPK1 (alpha kinase 1)
